# CPC016 NPC 24H-bmy 7378 dihydrochloride-10.0

Organism: Homo sapiens
Source: Enrichr library LINCS L1000 Chem Pert
Set type: genes differentially expressed after treatment with a drug or compound
Resource: https://clue.io/

Up-regulated or higher (63):
- AASS (aminoadipate-semialdehyde synthase)
- ABCC6 (ATP binding cassette subfamily C member 6)
- ABCC8 (ATP binding cassette subfamily C member 8)
- AKR1C3 (aldo-keto reductase family 1 member C3)
- ALDOA (aldolase, fructose-bisphosphate A)
- ATG9A (autophagy related 9A)
- ATP1B1 (ATPase Na+/K+ transporting subunit beta 1)
- BMP3 (bone morphogenetic protein 3)
- CACNA1G (calcium voltage-gated channel subunit alpha1 G)
- CEBPZ (CCAAT enhancer binding protein zeta)
- CEND1 (cell cycle exit and neuronal differentiation 1)
- CLEC1B (C-type lectin domain family 1 member B)
- CXCR5 (C-X-C motif chemokine receptor 5)
- CYCS (cytochrome c, somatic)
- DLX5 (distal-less homeobox 5)
- DTNA (dystrobrevin alpha)
- ERO1A (endoplasmic reticulum oxidoreductase 1 alpha)
- ETS1 (ETS proto-oncogene 1, transcription factor)
- FLJ42627 (uncharacterized LOC645644)
- GNPAT (glyceronephosphate O-acyltransferase)
- GPD2 (glycerol-3-phosphate dehydrogenase 2)
- GSAP (gamma-secretase activating protein)
- HMOX1 (heme oxygenase 1)
- HSPG2 (heparan sulfate proteoglycan 2)
- HUS1 (HUS1 checkpoint clamp component)
- IFT81 (intraflagellar transport 81)
- IGHMBP2 (immunoglobulin mu DNA binding protein 2)
- INPP5D (inositol polyphosphate-5-phosphatase D)
- ITCH (itchy E3 ubiquitin protein ligase)
- ITM2B (integral membrane protein 2B)
- ITSN1 (intersectin 1)
- KCND3 (potassium voltage-gated channel subfamily D member 3)
- KRT19P2 (keratin 19 pseudogene 2)
- L1CAM (L1 cell adhesion molecule)
- LAP3 (leucine aminopeptidase 3)
- LMO4 (LIM domain only 4)
- MYCBP2 (MYC binding protein 2)
- NR0B1 (nuclear receptor subfamily 0 group B member 1)
- NR0B2 (nuclear receptor subfamily 0 group B member 2)
- NR4A3 (nuclear receptor subfamily 4 group A member 3)
- NRF1 (nuclear respiratory factor 1)
- OGT (O-linked N-acetylglucosamine (GlcNAc) transferase)
- PIP (prolactin induced protein)
- PIP4K2A (phosphatidylinositol-5-phosphate 4-kinase type 2 alpha)
- PLEKHH3 (pleckstrin homology, MyTH4 and FERM domain containing H3)
- PRPF4 (pre-mRNA splicing tri-snRNP complex factor PRPF4)
- PRPH (peripherin)
- RBKS (ribokinase)
- RELB (RELB proto-oncogene, NF-kB subunit)
- SIGLEC8 (sialic acid binding Ig like lectin 8)
- SMYD3 (SET and MYND domain containing 3)
- SNHG20 (small nucleolar RNA host gene 20)
- SPICE1 (spindle and centriole associated protein 1)
- TADA3 (transcriptional adaptor 3)
- TBC1D1 (TBC1 domain family member 1)
- TCF12 (transcription factor 12)
- TCP11L1 (t-complex 11 like 1)
- TEAD3 (TEA domain transcription factor 3)
- TJAP1 (tight junction associated protein 1)
- TRAM2 (translocation associated membrane protein 2)
- USP15 (ubiquitin specific peptidase 15)
- WASHC3 (WASH complex subunit 3)
- ZWILCH (zwilch kinetochore protein)

Down-regulated or lower (30):
ASGR2 COL5A3 ARID1A ETS2 CPNE6 CD7 CSGALNACT2 AKR1C1 PPP1R17 BLOC1S1 FRMD4B BCAT1 ASS1 EIF1AX ESRP2 SBSPON CYP2A6 TFDP1 EHD1 CHKA ARHGAP35 ASMT ADCY2 DHRS2 CD27
GCAT FAM149B1 ATP6V0A2 CDK16 ZNF862
